LJP009 MCF7 24H-D-4476-0.12
Homo sapiens, Enrichr library LINCS L1000 Chem Pert

Set type: genes differentially expressed after treatment with a drug or compound
Resource: https://clue.io/

Up-regulated or higher (44):
IGFBP2, CD9, MAFB, PMP22, LTF, BCAM, RHOB, SELENOP, RNASE1, CLU, CTSG, FGFR2, DACH1, HSPH1, ELANE, S100A9, GOLM1, SCGB2A2, LIMCH1, F13A1, CCDC47, LDOC1, SLC25A14, ATP2B1, EPHX1,
ANXA2, DCUN1D4, STXBP2, IL1R1, BASP1, KLK11, MRPL33, KLK5, IL32, RRP12, RBKS, SLC39A6, ARHGAP29, CRIP1, CD24, SCGB1D2, TIAM1, SOX9, G6PD

Down-regulated or lower (35):
- A2M (alpha-2-macroglobulin)
- ACAA1 (acetyl-CoA acyltransferase 1)
- AHNAK2 (AHNAK nucleoprotein 2)
- CCN2 (cellular communication network factor 2)
- CCND2 (cyclin D2)
- CEMIP (cell migration inducing hyaluronidase 1)
- CSRP2 (cysteine and glycine rich protein 2)
- DSG2 (desmoglein 2)
- DUSP2 (dual specificity phosphatase 2)
- FXYD5 (FXYD domain containing ion transport regulator 5)
- GREM1 (gremlin 1, DAN family BMP antagonist)
- GUSBP11 (GUSB pseudogene 11)
- IFRD2 (interferon related developmental regulator 2)
- IGHM (immunoglobulin heavy constant mu)
- IGKC (immunoglobulin kappa constant)
- IGLL1 (immunoglobulin lambda like polypeptide 1)
- IGLL3P (immunoglobulin lambda like polypeptide 3, pseudogene)
- ITGA4 (integrin subunit alpha 4)
- KAT6B (lysine acetyltransferase 6B)
- LYN (LYN proto-oncogene, Src family tyrosine kinase)
- MME (membrane metalloendopeptidase)
- MRPS2 (mitochondrial ribosomal protein S2)
- MSMB (microseminoprotein beta)
- NELL2 (neural EGFL like 2)
- NGRN (neugrin, neurite outgrowth associated)
- POU2AF1 (POU class 2 homeobox associating factor 1)
- PSCA (prostate stem cell antigen)
- RNF128 (ring finger protein 128)
- SERPINI1 (serpin family I member 1)
- SLAMF7 (SLAM family member 7)
- SORD (sorbitol dehydrogenase)
- SORL1 (sortilin related receptor 1)
- SPINK1 (serine peptidase inhibitor Kazal type 1)
- TMEM47 (transmembrane protein 47)
- WWP1 (WW domain containing E3 ubiquitin protein ligase 1)
